# AF-19-KN63_1uM

Organism: Homo sapiens
Source: Harmonizome dataset NIBR DRUG-seq U2OS MoA Box Gene Expression Profiles
Set type: drug perturbation
Association: gene-drug perturbation associations by differential expression of gene following drug perturbation
Measurement: gene expression by RNA-seq

Dose=1uM, Atosiban, Oxytocin (OT) Antagonists targeting AVPR1A, OXTR (Novartis, 5311010)

Increased expression (4):
RPL31, MYL6, SH3BP4, LSM7

Decreased expression (2):
- CHKA (choline kinase alpha)
- GYG1 (glycogenin 1)

Link: https://pubchem.ncbi.nlm.nih.gov/compound/5311010
